Non-Autonomous Regulation Chromosome Segregation GSE111078 1
Mus musculus, Enrichr library RNAseq Automatic GEO Signatures Mouse

Study: GSE111078
Set type: genes differentially expressed between conditions of a GEO RNA-seq study

Up-regulated or higher (250):
2610528J11Rik, Aarsd1, Abcd3, Abcf1, Acox1, Actr3b, Adamts15, Agt, Alpl, Als2cl, Amd1, Ankrd13a, Arhgap27, Arhgap40, Arhgef26, Asrgl1, Atad3a, Atp12a, Atp13a2, Atp2c2, Atp6v0a4, Atp6v1b1, Atp6v1c2, Bcl2l1, Bdh1,
Bmp3, Bod1, Bscl2, C1qtnf12, C2cd5, Ca13, Capn15, Ccne1, Ccne2, Cd14, Cd200, Cdca7, Cdh3, Cdk19, Cds1, Ceacam1, Celsr2, Cep85, Cers3, Chaf1b, Chd9, Chdh, Chi3l1, Chpt1, Cldn8,
Cln6, Cmss1, Cox10, Crip2, Cry1, Csad, Ctdspl, Ctnnbip1, Ctns, Ctsh, Cwh43, Cxcl15, Cyb561, Cyp2d10, Cyp3a57, D630039A03Rik, Dna2, Dock8, Eif2b1, Elac2, Elf5, Enpp3, Epb41l4b, Epn3, Erbb3,
Erlin1, Esyt3, Eya2, Ezr, Fam53b, Fat2, Fbp1, Fbxl19, Fem1a, Fmo1, Fntb, Folr1, Fxyd3, G6pdx, Gas6, Gata3, Gjb1, Gle1, Gpd1, Gphn, Gpx2, Gpx3, Grhl1, Gsto1, Gtf3c5,
Hirip3, Homer2, Hp, Hspa1a, Hspa1b, Id1, Id2, Il17re, Il1rn, Impa2, Islr, Isyna1, Itga6, Itpripl1, Kat2a, Kcne3, Kcnk5, Kcnn4, Mpp1, Klf5, Klk10, Ldlrap1, Liph, Lmo7, Lmx1b,
Loxl4, Lrp5, Lrrc75b, Lrrc8d, Ltf, Ly6d, Mboat2, Mcm7, Med22, Med24, Mgll, Mgp, Mipep, Mlph, Mrpl38, Pip, Mthfd1, Mxd1, Myb, Myd88, Myo18a, Nasp, Net1, Nhp2, Nipal2,
Nolc1, Nopchap1, Nr4a1, Nrm, Nrtn, Nup210, Osbpl1a, Papln, Parp1, Pcsk6, Pcx, Pde4b, Pdzrn3, Per1, Perp, Pitpnm3, Pkig, Plekha7, Plet1, Rpa2, Polr1b, Rbp7, Ppfia1, Ppfibp2, Ppm1g, Prelp,
Prl2c3, Prl2c5, Prlr, Prom2, Prr15l, Ptger2, Ptprf, Rab15, Rassf6, Rbm20, Rbm47, Rfng, Rhpn2, Rprd1b, Rps6ka1, Sbsn, Sdr42e1, Serpina3n, Sftpd, Shmt1, Slc25a10, Slc34a2, Slc35a4, Slc43a2, Slc45a3,
Slc5a6, Slfn9, Sncg, Sod2, Sort1, Spns2, Sptb, Sptbn2, Stard7, Stat5a, Stat5b, Stc2, Steap4, Sun2, Suox, Sybu, Tacc2, Tbc1d4, Tcf19, Tead4, Tfap2a, Tfap2b, Tfcp2l1, Tfdp1, Tgfb3,
Tle3, Tmem125, Tmem54, Tmem63a, Tmprss2, Tob2, Trim29, Trp63, Tsc22d3, Tspan15, Ttc22, Ttc7, Ucp2, Ung, Urah, Vcpkmt, Vdr, Vipr1, Vwf, Wdr76, Wdr90, Zbtb8a, Zdhhc3, Zfp296

Down-regulated or lower (250):
Trim35, Samd4, Pim1, Plekho1, Sema6a, Azin2, Rimklb, Hspa2, Plcb4, Mcam, Medag, Sec23a, Rnf157, Camk2n1, Ifi202b, Hs6st1, Atxn1, Pip4k2a, Ssh1, Dtx4, Arid5a, Arhgef10, Plekhm3, Akt3, Itgb1,
Coxfa4l3, F2r, Rarb, Acp3, Mrtfa, Vegfa, Cdkn2b, Cited2, Cnnm4, Qki, Atf3, Ccdc136, Picalm, Skil, Afap1, Cttnbp2nl, Pea15a, Fyn, Ppfibp1, Fjx1, Fn1, Sulf1, Lamb1, Scara3, Tent5a,
Syde1, Mbnl2, Bmp6, Litaf, Nfe2l3, Lrig3, Filip1l, Cald1, Cercam, Snx30, Sorcs2, Hexb, Nox4, Trp53i11, Trim66, Zswim6, Eeig2, Gnpda2, Or2y7, Lrig1, Tulp3, Cdh2, Ccn2, Ankrd50, Ccdc9b,
Itsn2, Plau, Cuedc1, Cfl2, Snx24, Usp47, Gna14, Adcy7, Spry1, Enah, Bean1, Cflar, Bhlhe40, Nes, Slc25a1, Ifi27, Trim7, Otud7b, Lats2, Ifi203, Kdm5b, Nudt18, Pcgf3, Nabp1, Ust,
Rgs16, Pcsk5, Fstl3, Pappa, Siglecg, Gja1, Gpc4, Rab11fip2, Arhgap20, Skap1, Nectin3, Tspan2, Il23a, Tbpl1, Rai14, Fermt1, Tlcd2, Igfbp3, Dkk3, Cd40, Ets1, Nucb2, Eif2ak3, Apbb2, Ube2j1,
Kif3c, Add3, Akap12, Morc4, Castor2, Creb5, Dgkk, Ext1, Pvr, Tmem263, Fez2, Adamts1, Hsd3b7, Snx9, Tmem184b, Tsc22d2, Dennd4a, Kank3, Mmp11, Jag1, Sox11, Ccbe1, Ctnnd1, Trio, Klhl1,
Ivns1abp, Sema4c, Stbd1, Prelid2, Pdgfa, Tfpi2, Cfap43, Micu3, Glce, Grip1, C9orf72, Nt5e, Myo7a, Usp53, Mfhas1, Adarb1, Oaz2, Trim12a, Tm7sf2, Acbd3, Leprotl1, Rras, Spsb1, Zfand3, Clcn5,
Ppp1r15a, Cpeb1, Pdgfd, Vldlr, Ccdc68, Ptprm, Pmepa1, Brsk1, Ero1a, Dennd5a, Armcx3, Rnf11, Rhoq, Acvrl1, Uba6, Lrp4, Clu, Ric1, Entpd3, Ptk2b, Gpsm3, Rgs12, Tgif1, Snx18, Gdpd5,
Palld, Htr2a, Inhba, Dynlt3, Plod2, Dnaaf9, Rftn1, Tmem64, Plpp5, Zfp449, Slc1a4, Mdfic, Plekhg2, Aldh1l1, Ugcg, Ncam1, Elk3, Itga11, Socs6, Camta1, Fbxw7, Tmsb4x, Rbms3, Snap23, Rnf150,
Cdh6, Fbxo40, Pmaip1, Lims1, Atosb, Plekhb2, Arhgef2, Rdh10, Acvr1, Efnb2, Dlgap4, Lrrc27, Dcbld2, Prkg1, Prnp, Cdyl, Cdh10, Ttc28, Nuak1, Tmeff1, Shisa4, Gab2, Kansl3, Egln1, Lbh
